# DUSP11

Organism: Homo sapiens
Source: Harmonizome dataset LINCS L1000 CMAP CRISPR Knockout Consensus Signatures
Set type: gene perturbation
Association: gene-gene associations by differential expression of gene A following perturbation of gene B
Measurement: gene expression by L1000 assay

dual specificity phosphatase 11 (RNA/RNP complex 1-interacting). The protein encoded by this gene is a member of the dual specificity protein phosphatase subfamily. These phosphatases inactivate their target kinases by dephosphorylating both the phosphoserine/threonine and phosphotyrosine residues. They negatively regulate members of the mitogen-activated protein (MAP) kinase superfamily (MAPK/ERK, SAPK/JNK, p38), which is associated with cellular proliferation and differentiation. Different members of the family of dual specificity phosphatases show distinct substrate specificities for various MAP kinases, different tissue distribution and subcellular localization, and different modes of inducibility of their expression by extracellular stimuli. This gene product is localized to the nucleus and binds directly to RNA and splicing factors, and thus it is suggested to participate in nuclear mRNA metabolism. [provided by RefSeq, Sep 2008] (NCBI Entrez Gene Database, 8446)

Increased expression (249):
CXCL14, OLFM4, LSM5, PLBD1, SERPINA1, SSBP2, RNASE1, IMPA2, RNF167, FCGBP, ARID4A, MANSC1, PRDX2, TYRP1, DLK1, AMD1, SLC4A4, PLSCR4, TFPI, NRN1, SNCA, PITX3, SLC47A1, NDN, SLC3A1,
MMRN1, DPYD, IFITM1, SERPINE2, POLR2L, FABP1, PDZK1IP1, LY96, PRUNE2, ICAM2, FAIM, CPVL, ID1, HOPX, ANPEP, PRDX4, CFI, ID4, RNASE6, LEFTY1, GATM, H1-10, CDH3, TSPAN8, GGH,
AOC1, SERPINI1, KLF10, LAPTM4B, AKR7A2, NELL1, CRYL1, FMO1, TSPYL5, CDH1, AK4, GCA, LXN, LRRC17, CLCA1, C1orf54, GIMAP6, RPL36, F2RL1, IFITM2, NID1, CCDC47, KRT1, TMEM47, ALDH1A1,
PI3, SERPINB4, SCAND1, MRPL23, GUCY1A1, FZD1, TADA2A, SPINK2, C1R, GNG10, AQP3, PRKACB, DNASE1L3, CLEC7A, TMEM176B, SERPINB6, CXCL12, TMEM176A, MFHAS1, TUBA1A, QPCT, AKAP7, EFNB2, CST3, IMPDH2,
LTA4H, ADRA2A, TSPO, PBLD, AMACR, ABHD6, KRAS, NMU, GALNT11, REG3A, JCHAIN, COPS7A, FGL2, CD302, ACE2, DCXR, MPZL2, GTPBP8, FCN1, CHI3L1, FCGRT, PLOD2, ALDH3A2, TEK, CYFIP2,
ERG, PLEKHA5, TM4SF1, NDUFA3, ENO2, LAMC1, DEFB1, ATP1A1, TXLNA, S100A12, SUCLG2, WDR7, MGAM, MSRB2, PCYOX1L, CREBL2, DUT, SCG5, DEFA6, GIMAP4, SPINT2, STOM, GNG11, ATP5F1D, AMH,
LEPR, MSRB1, SPINK5, NANOG, MAP2K6, MSN, MAP3K5, PTGER2, KCNJ2, SMPD1, CXCL6, PCYOX1, SPRR1B, NUCKS1, DEFA5, SMC1A, AHNAK2, PCCA, LORICRIN, LYN, TYROBP, ZBTB20, PLAT, DPYSL3, BHLHE41,
LST1, TPGS2, GYG1, ALDOC, ANO10, NSG1, NDUFB1, CTSK, MS4A4A, SLC35A5, ERLIN2, CLC, NME1, LTBP1, PDZRN3, WWTR1, SRGN, TRIB2, LCN2, GPX1, ANP32E, CALML3, CYBA, NPY1R, SLCO4C1,
FLOT2, LDB2, USP48, FABP7, MMP12, TPI1, CLEC2B, ARMCX2, MSLN, RHOBTB1, ULK2, DDX11, XPO7, BMX, PTGER4, LGALS2, PLS3, ATP5MC2, HLTF, TAF15, FECH, PCSK1N, LAGE3, MARCKS, ETFB,
CXADR, BCL2, DSG3, DSC1, PADI2, BIN1, ATRAID, TAL1, SELENOP, FGFR3, GMFG, ABHD2, ITGA8, SRPX, UGT2A3, CEACAM5, FAM162A, ITGA2B, ADD3, ECI2, SPP1, PRKCA, KRT10, CDC20

Decreased expression (250):
SPRED2, APOD, KRT7, ATP6V1D, SLC38A1, COL11A1, NXN, HSPA6, PIP, GPNMB, HSPA1A, METRN, KRT19, MSMB, TRIB3, EGR1, SHC1, UPK1B, CCNA2, INHBA, CHN1, CXCL10, AGR2, TSPAN13, DDIT3,
IRS2, MYRF, L1CAM, EFHD1, DSP, CNPY3, KYNU, MIR22HG, CLDN1, GPRC5A, MYO1B, SERPINB2, HMOX1, KRT18, CD8A, SYT1, BAG2, SERTAD2, ERBB3, ATP6V1C1, ZNF281, UCP2, SNX13, HSPB1, PLEK2,
ATF3, FADS3, TNNT1, EZR, VEGFA, GNMT, FUT9, AMIGO2, TIMM22, CYP1B1, DKK1, TIMP3, RTN2, SORL1, SNAP25, STX4, STK26, NUDT9, EIF5, UAP1, ARPP19, SERPINB8, KMO, IL6, RFC5,
MAT2A, CFD, CCL5, CA8, CRYAB, PIP4K2C, THBS2, LITAF, PNN, SC5D, UGP2, NEAT1, GLUL, CCNB1IP1, HSPH1, COG7, SCGB1A1, INHBB, ATP2B2, CHKA, ADA, PCNA, TUFT1, TPD52L1, MMP19,
KHNYN, ATAD2, STAT6, ANO1, MYBPC1, SLBP, HSPA9, POSTN, NFATC3, PILRB, NAT1, CCR7, SSX1, RBPJ, DUSP10, TESC, USP15, COL15A1, PAN2, RSRC2, UBE2Q1, AHSA1, THAP9-AS1, SDC4, DCLRE1C,
ASS1, SYNM, CYP1A1, ABHD4, STATH, LBH, KRT17, CNOT4, BIK, GOLGA8A, CXCL9, CCNG2, CXCR4, YAF2, SLC12A2, SYT17, PKD1P1, ATF4, HILPDA, CCN2, NIT1, CUX1, ZNF117, ZNF395, HMBOX1,
AKR1C2, NMD3, HBP1, ATF7IP, MAFG, NQO1, ZNF277, ZBED2, MUC5B, UBR5, FTH1, DUSP5, DGKD, CREM, SLC31A2, KLF6, SDS, HSPA4L, LRRFIP1, SULF1, LGALS8, RBM47, PLXNB2, NBEA, GRB7,
MEIS2, C3orf52, FGFR2, H2BC12, MYC, RGS13, LRRC1, FEZ1, YME1L1, MRPL18, NR0B1, PTGES, SEC14L1, RPP38, BCL7A, ABHD11, SLC7A6, MS4A1, EIF2S3, BIRC3, PTPRF, CITED2, PI4KA, ZNRD2, AADAC,
HSPB8, ELF4, WWC1, MX1, HERPUD1, PLK3, ALDH7A1, DST, DUSP12, AMDHD2, CDK7, DUSP14, TNFSF9, UBE2H, GRAMD2B, ISG20, ACTG2, OSBPL2, RAMP1, DNAJC2, CRIP1, DAAM1, THBS3, ITGAV, RTCA,
RGL2, NUPR1, GGA2, ORC1, RAB11FIP1, TMPRSS4, TSC22D1, YIPF3, OSER1, NDUFS2, CASP2, PTS, PER1, KRT81, FGA, KIN, TBC1D1, TGFBI, PDE4DIP, CLK2, CXCL13, ACTA2, ACAN, LHFPL2, TAX1BP1

Link: https://ncbi.nlm.nih.gov/gene/8446
